Organism: Homo sapiens
Source: CM4AI KOLF21J CRISPRi Gene Perturbation Atlas, Harmonizome

Up-regulated genes (206):
PPBP, HUS1B, CTF1, GPT, DNAJB13, ALPG, CYP2C9, ALX3, ITGAD, NPSR1, SERPINB5, OAF, LYL1, EPHA1, PLCZ1, UHRF2, BLOC1S3, IL23R, CFI, CSRP3, EMC7, FOXD1, FOXI2, TBC1D25, OR56A4,
GNGT2, PEX2, PTGER4, SYT6, FABP4, ALKBH6, KLHL35, NOTO, IFI27L2, PARP3, RNF126, ANKRD30A, ACP2, RNF43, VN1R1, PRMT1, CNOT6L, RLN3, C20orf144, RPS20, CD320, GUCY1A1, MEP1A, CIMAP1D, HIPK4,
CAMK2A, CTXN2, ZNF45, KLB, SYNGR4, SLC17A6, MAPK8IP2, ASNSD1, USP39, ZC2HC1B, ARPC5L, SCRT1, ZBED6, MGP, GSC, CAPNS1, CFH, WDFY4, C11orf91, TMEM191B, ERAP2, TGM2, FGF10, RASL11A, ASIC3,
SERPINB7, CMKLR2, CRYGD, FSTL3, CMTM5, KL, PEAK3, RNF31, OR5B2, NOP58, DYNC2I1, PDK4, ZFAND2B, OSTN, LCN2, PCBP1, ASCL1, RRAD, R3HDML, TTR, FAM163A, ACKR1, GOLGA8N, PSMC4, RESP18,
MRPL18, TAS2R1, GDF5, EEF2K, SLC38A3, BTF3L4, CRYBB3, CIRBP, OR10A5, VAX2, PTK6, CPO, TNFSF15, THSD8, SPAG8, GTF2E2, MS4A6E, AFF3, SMCP, CLEC4D, AIFM1, EOMES, VWA3A, SLC35G5, GLYATL1B,
MINAR2, GRAP, TAS2R50, CROCC2, DUSP13B, CDC42SE1, RAB44, CD177, CYSLTR1, BST2, PGLYRP2, F11, POP7, CNOT6, MIOX, OR2A25, AHSG, ODF4, LMOD3, BPIFB1, LPA, SIGLEC1, KCNK3, MEIS1, CYP4B1,
AP1S2, SEL1L2, NFE2, DOCK8, SPRR1B, DDTL, SMIM43, TMEM275, LDLRAD1, SSTR1, GARIN3, IL2RA, A3GALT2, MT2A, GSTP1, MINDY4B, FUT6, DIABLO, KCNN4, EPOP, ADH1A, ZNF831, CCDC17, OR7G2, OR3A1,
ZNF251, CTSE, HK3, PTGIR, SCNN1B, PC, TMIGD2, LTB4R2, FIGLA, FAM161A, GALP, FAM9B, HES2, GALNTL5, H3-7, LGALS12, ANKRD20A1, CLNK, ZMYND15, SLC26A4, TMEM222, SAXO5, AFF2, MFAP5, FAM228A,
MAGED4B, CD9, GLYATL3, KIF22, SERINC4, ZIC3

Silenced gene: ASPSCR1
